# Doxycycline (monohydrate)_HS-578T

Organism: Homo sapiens
Source: Harmonizome dataset Tahoe Therapeutics Tahoe 100M Perturbation Atlas
Set type: drug perturbation
Association: gene-drug perturbation associations by differential expression of gene following drug perturbation
Measurement: gene expression by RNA-seq

Doxycycline (monohydrate) perturbation in HS-578T cell line (Tahoe Therapeutics)

Increased expression (100):
- COL6A3 (collagen type VI alpha 3 chain)
- EXT1 (exostosin glycosyltransferase 1)
- ATP13A3 (ATPase 13A3)
- CDH13 (cadherin 13)
- ITGA2 (integrin subunit alpha 2)
- HMGA2 (high mobility group AT-hook 2)
- ANTXR2 (ANTXR cell adhesion molecule 2)
- NALF1 (NALCN channel auxiliary factor 1)
- DPYD (dihydropyrimidine dehydrogenase)
- FNDC3B (fibronectin type III domain containing 3B)
- ADAMTS6 (ADAM metallopeptidase with thrombospondin type 1 motif 6)
- HIVEP2 (HIVEP zinc finger 2)
- ZFPM2 (zinc finger protein, FOG family member 2)
- MYH9 (myosin heavy chain 9)
- COL5A1 (collagen type V alpha 1 chain)
- GLIS3 (GLIS family zinc finger 3)
- TRPS1 (transcriptional repressor GATA binding 1)
- FAT1 (FAT atypical cadherin 1)
- NAV2 (neuron navigator 2)
- MACF1 (microtubule actin crosslinking factor 1)
- PLEC (plectin)
- ST3GAL1 (ST3 beta-galactoside alpha-2,3-sialyltransferase 1)
- SMAD3 (SMAD family member 3)
- MAML2 (mastermind like transcriptional coactivator 2)
- EFNA5 (ephrin A5)
- PTK2 (protein tyrosine kinase 2)
- VPS13B (vacuolar protein sorting 13 homolog B)
- LPP (LIM domain containing preferred translocation partner in lipoma)
- UBE2E2 (ubiquitin conjugating enzyme E2 E2)
- SLC7A2 (solute carrier family 7 member 2)
- PTPN12 (protein tyrosine phosphatase non-receptor type 12)
- KLF7 (KLF transcription factor 7)
- DST (dystonin)
- CNTN5 (contactin 5)
- MAP4K4 (mitogen-activated protein kinase kinase kinase kinase 4)
- MICAL2 (microtubule associated monooxygenase, calponin and LIM domain containing 2)
- LAMC1 (laminin subunit gamma 1)
- PDE4D (phosphodiesterase 4D)
- SRGAP1 (SLIT-ROBO Rho GTPase activating protein 1)
- NKAIN3 (sodium/potassium transporting ATPase interacting 3)
- ATXN1 (ataxin 1)
- CAMTA1 (calmodulin binding transcription activator 1)
- ZFAND3 (zinc finger AN1-type containing 3)
- VEGFC (vascular endothelial growth factor C)
- MTSS1 (MTSS I-BAR domain containing 1)
- SUPT3H (SPT3 homolog, SAGA and STAGA complex component)
- RFX8 (regulatory factor X8)
- LHFPL2 (LHFPL tetraspan subfamily member 2)
- WWTR1 (WW domain containing transcription regulator 1)
- FBXL13 (F-box and leucine rich repeat protein 13)
- MYO10 (myosin X)
- DPYSL3 (dihydropyrimidinase like 3)
- SPTBN1 (spectrin beta, non-erythrocytic 1)
- SPSB1 (splA/ryanodine receptor domain and SOCS box containing 1)
- COL3A1 (collagen type III alpha 1 chain)
- RASA2 (RAS p21 protein activator 2)
- PAPPA (pappalysin 1)
- ZEB1 (zinc finger E-box binding homeobox 1)
- TEAD1 (TEA domain transcription factor 1)
- ROBO1 (roundabout guidance receptor 1)
- NAV1 (neuron navigator 1)
- PPP3CA (protein phosphatase 3 catalytic subunit alpha)
- RABGAP1L (RAB GTPase activating protein 1 like)
- FER (FER tyrosine kinase)
- ECT2 (epithelial cell transforming 2)
- BBS9 (Bardet-Biedl syndrome 9)
- SOCS5 (suppressor of cytokine signaling 5)
- SEMA3C (semaphorin 3C)
- MAP3K5 (mitogen-activated protein kinase kinase kinase 5)
- AGAP1 (ArfGAP with GTPase domain, ankyrin repeat and PH domain 1)
- AOPEP (aminopeptidase O (putative))
- ZBTB20 (zinc finger and BTB domain containing 20)
- CLIC4 (CLIC family member 4)
- ACSL3 (acyl-CoA synthetase long chain family member 3)
- KLC1 (kinesin light chain 1)
- BCAR3 (BCAR3 adaptor protein, NSP family member)
- ADAM12 (ADAM metallopeptidase domain 12)
- FAF1 (Fas associated factor 1)
- LTBP1 (latent transforming growth factor beta binding protein 1)
- NR3C1 (nuclear receptor subfamily 3 group C member 1)
- SEMA5A (semaphorin 5A)
- PTPN1 (protein tyrosine phosphatase non-receptor type 1)
- MSRB3 (methionine sulfoxide reductase B3)
- TBC1D5 (TBC1 domain family member 5)
- TRAPPC9 (trafficking protein particle complex subunit 9)
- SLC22A23 (solute carrier family 22 member 23)
- AGFG1 (ArfGAP with FG repeats 1)
- IRAK2 (interleukin 1 receptor associated kinase 2)
- AMPD3 (adenosine monophosphate deaminase 3)
- DIP2C (DIP2 acetate--CoA ligase C (putative))
- NAV3 (neuron navigator 3)
- IMMP2L (inner mitochondrial membrane peptidase subunit 2)
- STK38L (serine/threonine kinase 38 like)
- CENPE (centromere protein E)
- NFE2L1 (NFE2 like bZIP transcription factor 1)
- SDC2 (syndecan 2)
- ABCA1 (ATP binding cassette subfamily A member 1)
- HSPA8 (heat shock protein family A (Hsp70) member 8)
- PALM2AKAP2 (PALM2 and AKAP2 fusion)
- PTPRG (protein tyrosine phosphatase receptor type G)

Decreased expression (100):
IGFBP3 GAPDH VIM NDRG1 HSP90B1 SPARC HSPA5 PABPC1 TMSB10 MT2A SERPINE1 COL1A1 TIMP3 ENO1 FTL FN1 TGFBI IER3 RPS6 COL1A2 RPS8 LGALS1 CALR LDHA ACTG1
PTMA UBC LMAN1 LOX MARCKS P4HB ANXA2 HLA-B PDIA3 TPM4 CANX EIF1 S100A9 HILPDA B2M YWHAZ RPL8 RPL11 TMSB4X PSD3 RPL35A S100A10 MTDH PGK1 ADM
HSP90AB1 RPL19 TMEM158 HSP90AA1 YBX1 LOC112694756 RACK1 IFI6 RPL12 LIMS1 RPLP1 SEPTIN7 PKM RPS19 CD44 RPL28 EGR1 CYB5R3 MAP1B CADM1 RRBP1 PFN1 RPL23 VEGFA TAX1BP1
DSTN GOLGB1 RPL30 TRAM1 IFITM3 ERO1A RPS5 PDIA6 TPI1 SH3BGRL3 RPLP0 GNAS TPM2 MT1X S100A6 SP100 RPLP2 WASF2 TPT1 RPL5 RPL26 RPS14 HIP1 LRRFIP1 CALM1
